Organism: Homo sapiens
Source: BioGRID ORCS
Library: GECKO v2 (CRISPRn, knockout, Cas9)
Format: Pool, positive and negative selection
Genes scored: 21915
Analysis: MaGeCK
Hit criterion: Score.2 (FDR) < 0.05 OR Score.4 (FDR) < 0.05
Study: Manzano M (2018), PMID 30111820

Hits (365):
GAPDH, AGAP4, AGAP7P, AGAP5, SUMO2, CHEK1, ALDOA, DPAGT1, POP5, BRF1, PRPF38B, SFSWAP, PPP4C, RPS15A, PHB2, RPL32, SMU1, RPS19, CTDP1, POTEM, CCT4, RBM39, NPAT, HYOU1, EXOSC2,
CFL1, RPL10, RPL3, NUP93, EIF2B2, GOLGA6L4, COX5A, SPC24, PFN1, MCM5, PHB1, BOP1, UBE2I, G6PD, MIR3135B, SPDYE5, ANAPC4, NPM1, MIR3661, HCFC1, WDR3, NFS1, TXNL4A, SPDYE2B, HSPA8,
RMP64, SMC1A, KPNB1, AGAP9, SGO1, FNTB, RPL17-C18orf32, POTEE, SARS2, PGS1, MRPL9, ATP5PB, ELP5, ECD, NRF1, MYC, RPS27, TUBGCP3, MED14, POLR1H, CDC16, AGAP6, POLR2J3, MIR3929, NDUFB9,
NOP16, HEATR1, AK6, SDHD, UQCR10, SPDYE2, GLI1, CRCP, MIR6859-2, MRPL39, RPS18, ABCB7, PKMYT1, CIAO1, VPS28, RPL36, RHOA, PSMD12, DCPS, PPP2R1A, NELFCD, TICRR, MIR8078, 100302165, DHDDS,
RANGAP1, RNPS1, ST13, COA5, CDC23, EMC1, NDUFS2, SNRPE, RPL18A, SRSF2, WDR43, GOLGA6L1, WDR46, SLC7A1, YARS2, WASHC1, NBPF15, GOLGA6L6, EMC6, TONSL, RFK, MRPL34, ATP6V1B2, MED15, TRAPPC8,
DARS1, CNOT3, ARGLU1, RPL17, CIAO3, TRAPPC1, HAUS7, LONP1, H3C14, AIRIM, RAD9A, MED8, RPL34, HINFP, PTPMT1, POLR2C, PARS2, MEN1, MRPL57, MIR8086, ZNF573, SNAPC2, PSMA5, GMPPB, TTF1,
RAN, ST20, BCL2L2-PABPN1, NSMCE2, LRIG2, DHODH, MIR1304, HSPE1, EIF3D, EIF5AL1, POLR2J, PRPF38A, PSMD13, HUS1, PPP2CA, CEBPZ, RACK1, DDX49, WDR59, SNAP23, COPB2, RPS26, POLR1E, RPS16, SNRPD1,
OAZ1, POLR2J2, POLR1A, TPI1, MIR6859-1, PAK1IP1, H2AC18, IPO13, FDX2, MIR4448, RSL24D1, COQ4, USP17L11, MIR6859-3, WEE1, PPIAL4C, WDR70, NDUFAF3, PES1, RPS17, CDC20, RPL15, PCID2, BRD4, GTPBP4,
USP17L17, PSMB4, RPS6, CS, ATP5PO, KIF20A, CENPL, RFC3, OGT, PCNA, POLR1C, ATP2A2, EIF4A3, HAUS3, SKP1, VPS33A, DDX27, PMPCA, RPS28, NCAPD3, EXOSC4, SNRPC, ATP6V0C, SNRPA1, SSB,
ZW10, RACGAP1, CDK9, THOC3, H2BC21, PSMA6, RPS5, NUCLEOLIN, NMT1, RPL7, AIFM1, COX7B, RPL13A, PPIAL4F, H2AC19, GFER, TUT1, RPL37, VCP, RPL23, POLR3B, TKT, WDR7, ARCN1, POLR2L,
PDRG1, RNF113A, KMT5B, RPAP2, XPO5, MIR1299, CDS2, FBL, MRPL23, NUP85, PTMA, RPS12, POLR2I, NIFK, HMBS, TCEANC, RPTOR, RPL7A, BRF2, SNUPN, CSNK1A1, RBX1, NPIPA5, ANAPC5, GET3,
RPUSD4, SPDYE6, CDC37, CABIN1, EXOSC5, CHMP2A, ATP5ME, AURKB, RBMX, LAS1L, NSMCE1, TUBGCP4, NIP7, COG4, MRPS21, SEM1, PRIM2, RCC1, DDX47, PRMT1, NPIPA3, TBC1D3F, LSM7, POLR2K, EIF2B5,
NAMPT, ZNF830, UBL5, USP17L27, PSMG4, CIAO2B, TRMT61A, MED20, ATAD3A, TAMM41, POLR2H, MIR410, SSU72, FARS2, NPIPB3, MRPL53, TBL3, DUT, MIR939, GTF3A, 693151, RPS23, PWP2, MIR5689, EIF3I,
MIR1268A, FARSA, UTP3, SART3, MED23, UXT, EIF2B4, MAT2A, DHX15, RIF1, AP2A1, PET117, FLCN, NSF, NBPF9, GOLGA6L22, CENPW, NAPA, TFRC, DPY30, RPL18, DNM2, VMA12, CCDC86, RPS24,
DIS3, ABT1, BORCS8-MEF2B, LIPT1, ELP1, SUGP1, NUP153, ATP5F1A, PLK1, INO80C, BCAS2, MIR3180-4, 100616427, 102465752, MIR3196

Screen: Cell-essential and growth restrictive genes in BJAB
Genes with a significant Mageck neg score are cell essential in the BJAB cell line|Genes with a significant Mageck pos score are growth restrictive in the BJAB cell line
Cells: BJAB (B-lymphoma cell line)
Setup: Timecourse, 18 Days
Phenotype: cell proliferation
